Organism: Homo sapiens
Source: Harmonizome dataset Tahoe Therapeutics Tahoe 100M Perturbation Atlas
Set type: drug perturbation
Association: gene-drug perturbation associations by differential expression of gene following drug perturbation
Measurement: gene expression by RNA-seq

Increased expression (100):
- TRIO (trio Rho guanine nucleotide exchange factor)
- KCNMA1 (potassium calcium-activated channel subfamily M alpha 1)
- DST (dystonin)
- SLC39A11 (solute carrier family 39 member 11)
- ABCA1 (ATP binding cassette subfamily A member 1)
- IGFN1 (immunoglobulin like and fibronectin type III domain containing 1)
- GBE1 (1,4-alpha-glucan branching enzyme 1)
- FRMD5 (FERM domain containing 5)
- SPARC (secreted protein acidic and cysteine rich)
- TENM3 (teneurin transmembrane protein 3)
- HDAC9 (histone deacetylase 9)
- AUTS2 (activator of transcription and developmental regulator AUTS2)
- RUNX1 (RUNX family transcription factor 1)
- MYH9 (myosin heavy chain 9)
- BHLHE40 (basic helix-loop-helix family member e40)
- PALM2AKAP2 (PALM2 and AKAP2 fusion)
- MSI2 (musashi RNA binding protein 2)
- NDRG1 (N-myc downstream regulated 1)
- DLG1 (discs large MAGUK scaffold protein 1)
- HIVEP2 (HIVEP zinc finger 2)
- P4HA1 (prolyl 4-hydroxylase subunit alpha 1)
- RHOBTB3 (Rho related BTB domain containing 3)
- SEMA3C (semaphorin 3C)
- CD109 (CD109 molecule)
- PLOD2 (procollagen-lysine,2-oxoglutarate 5-dioxygenase 2)
- UAP1 (UDP-N-acetylglucosamine pyrophosphorylase 1)
- NAV2 (neuron navigator 2)
- AFF4 (ALF transcription elongation factor 4)
- FNDC3B (fibronectin type III domain containing 3B)
- ABL2 (ABL proto-oncogene 2, non-receptor tyrosine kinase)
- TSC22D2 (TSC22 domain family member 2)
- EEF2 (eukaryotic translation elongation factor 2)
- ANK2 (ankyrin 2)
- CANX (calnexin)
- OR51B5 (olfactory receptor family 51 subfamily B member 5)
- FBXL7 (F-box and leucine rich repeat protein 7)
- MBNL2 (muscleblind like splicing regulator 2)
- SPTBN1 (spectrin beta, non-erythrocytic 1)
- FLNB (filamin B)
- APP (amyloid beta precursor protein)
- COPA (coat protein complex I subunit alpha)
- UBE2H (ubiquitin conjugating enzyme E2 H)
- HS3ST3A1 (heparan sulfate-glucosamine 3-sulfotransferase 3A1)
- LDHA (lactate dehydrogenase A)
- ADAM9 (ADAM metallopeptidase domain 9)
- EGLN1 (egl-9 family hypoxia inducible factor 1)
- HSP90AB1 (heat shock protein 90 alpha family class B member 1)
- HELZ (helicase with zinc finger)
- FLNA (filamin A)
- HSPA9 (heat shock protein family A (Hsp70) member 9)
- COL5A1 (collagen type V alpha 1 chain)
- SH3BP5 (SH3 domain binding protein 5)
- MACF1 (microtubule actin crosslinking factor 1)
- ARFGEF3 (ARFGEF family member 3)
- ERO1A (endoplasmic reticulum oxidoreductase 1 alpha)
- CRIM1 (cysteine rich transmembrane BMP regulator 1)
- PRELID2 (PRELI domain containing 2)
- TPM3 (tropomyosin 3)
- ZFAND3 (zinc finger AN1-type containing 3)
- ARL15 (ARF like GTPase 15)
- EGFR (epidermal growth factor receptor)
- MSN (moesin)
- TNFRSF10B (TNF receptor superfamily member 10b)
- FSTL1 (follistatin like 1)
- FNIP1 (folliculin interacting protein 1)
- FAM219A (family with sequence similarity 219 member A)
- PBX3 (PBX homeobox 3)
- AGAP1 (ArfGAP with GTPase domain, ankyrin repeat and PH domain 1)
- MAP1B (microtubule associated protein 1B)
- USP34 (ubiquitin specific peptidase 34)
- GOLGA4 (golgin A4)
- SPTAN1 (spectrin alpha, non-erythrocytic 1)
- NR3C1 (nuclear receptor subfamily 3 group C member 1)
- TUFT1 (tuftelin 1)
- RND3 (Rho family GTPase 3)
- ZNF207 (zinc finger protein 207)
- MYOF (myoferlin)
- ATP13A3 (ATPase 13A3)
- CAMK2D (calcium/calmodulin dependent protein kinase II delta)
- ETS1 (ETS proto-oncogene 1, transcription factor)
- TAOK1 (TAO kinase 1)
- ANO6 (anoctamin 6)
- YWHAG (tyrosine 3-monooxygenase/tryptophan 5-monooxygenase activation protein gamma)
- PRKAG2 (protein kinase AMP-activated non-catalytic subunit gamma 2)
- NEDD4 (NEDD4 E3 ubiquitin protein ligase)
- HUWE1 (HECT, UBA and WWE domain containing E3 ubiquitin protein ligase 1)
- GARS1 (glycyl-tRNA synthetase 1)
- RTN4 (reticulon 4)
- LIMCH1 (LIM and calponin homology domains 1)
- NBAS (NBAS subunit of NRZ tethering complex)
- GPC6 (glypican 6)
- KMT2E (lysine methyltransferase 2E (inactive))
- SRRM2 (serine/arginine repetitive matrix 2)
- FMNL2 (formin like 2)
- SFTPA2 (surfactant protein A2)
- DENND1A (DENN domain containing 1A)
- PLEC (plectin)
- CTNNA1 (catenin alpha 1)
- DPYSL3 (dihydropyrimidinase like 3)
- NUP58 (nucleoporin 58)

Decreased expression (100):
- TMSB10 (thymosin beta 10)
- VIM (vimentin)
- MT2A (metallothionein 2A)
- AKAP12 (A-kinase anchoring protein 12)
- HSPA5 (heat shock protein family A (Hsp70) member 5)
- LOX (lysyl oxidase)
- GAPDH (glyceraldehyde-3-phosphate dehydrogenase)
- COL1A2 (collagen type I alpha 2 chain)
- TFPI (tissue factor pathway inhibitor)
- IFIT3 (interferon induced protein with tetratricopeptide repeats 3)
- HLA-B (major histocompatibility complex, class I, B)
- COL3A1 (collagen type III alpha 1 chain)
- S100A10 (S100 calcium binding protein A10)
- IGFBP3 (insulin like growth factor binding protein 3)
- SUCNR1 (succinate receptor 1)
- FBN1 (fibrillin 1)
- PRSS23 (serine protease 23)
- MX2 (MX dynamin like GTPase 2)
- SAMD9 (sterile alpha motif domain containing 9)
- TPT1 (tumor protein, translationally-controlled 1)
- RSAD2 (radical S-adenosyl methionine domain containing 2)
- ISG15 (ISG15 ubiquitin like modifier)
- B2M (beta-2-microglobulin)
- S100A6 (S100 calcium binding protein A6)
- THBS2 (thrombospondin 2)
- HLA-C (major histocompatibility complex, class I, C)
- IFITM1 (interferon induced transmembrane protein 1)
- IFIT2 (interferon induced protein with tetratricopeptide repeats 2)
- IFITM3 (interferon induced transmembrane protein 3)
- PTMA (prothymosin alpha)
- PSD3 (pleckstrin and Sec7 domain containing 3)
- CD44 (CD44 molecule (IN blood group))
- IFIH1 (interferon induced with helicase C domain 1)
- SLC38A1 (solute carrier family 38 member 1)
- CAVIN1 (caveolae associated protein 1)
- PARP14 (poly(ADP-ribose) polymerase family member 14)
- ERRFI1 (ERBB receptor feedback inhibitor 1)
- IFI6 (interferon alpha inducible protein 6)
- RPL12 (ribosomal protein L12)
- PLAUR (plasminogen activator, urokinase receptor)
- TUBB4B (tubulin beta 4B class IVb)
- ADAMTS6 (ADAM metallopeptidase with thrombospondin type 1 motif 6)
- FTH1 (ferritin heavy chain 1)
- RIGI (RNA sensor RIG-I)
- COL5A2 (collagen type V alpha 2 chain)
- STAT1 (signal transducer and activator of transcription 1)
- RPS23 (ribosomal protein S23)
- CALM1 (calmodulin 1)
- DIRAS3 (DIRAS family GTPase 3)
- S100A4 (S100 calcium binding protein A4)
- ABI3BP (ABI family member 3 binding protein)
- WWTR1 (WW domain containing transcription regulator 1)
- FTL (ferritin light chain)
- FN1 (fibronectin 1)
- MYADM (myeloid associated differentiation marker)
- RPL35A (ribosomal protein L35a)
- RPLP1 (ribosomal protein lateral stalk subunit P1)
- TMSB4X (thymosin beta 4 X-linked)
- DHRSX (dehydrogenase/reductase X-linked)
- ARHGAP5 (Rho GTPase activating protein 5)
- RPS8 (ribosomal protein S8)
- RPL34 (ribosomal protein L34)
- NAV1 (neuron navigator 1)
- CD99 (CD99 molecule (Xg blood group))
- RPL37A (ribosomal protein L37a)
- NPR2 (natriuretic peptide receptor 2)
- RPS6 (ribosomal protein S6)
- MYL12A (myosin light chain 12A)
- LGALS1 (galectin 1)
- RPL28 (ribosomal protein L28)
- SP100 (SP100 nuclear body protein)
- RRBP1 (ribosome binding protein 1)
- FRMD4A (FERM domain containing 4A)
- YWHAB (tyrosine 3-monooxygenase/tryptophan 5-monooxygenase activation protein beta)
- RPLP2 (ribosomal protein lateral stalk subunit P2)
- SEC61G (SEC61 translocon subunit gamma)
- RPL26 (ribosomal protein L26)
- RPS24 (ribosomal protein S24)
- CD63 (CD63 molecule)
- RPL36 (ribosomal protein L36)
- EDF1 (endothelial differentiation related factor 1)
- RPS13 (ribosomal protein S13)
- STC1 (stanniocalcin 1)
- NFKBIZ (NFKB inhibitor zeta)
- HLA-E (major histocompatibility complex, class I, E)
- SAMD9L (sterile alpha motif domain containing 9 like)
- RPL38 (ribosomal protein L38)
- RPS27A (ribosomal protein S27a)
- CBX3 (chromobox 3)
- RPL23 (ribosomal protein L23)
- SCLT1 (sodium channel and clathrin linker 1)
- S100A11 (S100 calcium binding protein A11)
- OASL (2'-5'-oligoadenylate synthetase like)
- DDX5 (DEAD-box helicase 5)
- PLAT (plasminogen activator, tissue type)
- ITGA2 (integrin subunit alpha 2)
- RABGEF1 (RAB guanine nucleotide exchange factor 1)
- ZNFX1 (zinc finger NFX1-type containing 1)
- NT5C2 (5'-nucleotidase, cytosolic II)
- ACTG1 (actin gamma 1)

Gene list: c-Kit-IN-1_A-172
c-Kit-IN-1 perturbation in A-172 cell line (Tahoe Therapeutics)
